# TC-O 9311

Organism: Homo sapiens
Source: Enrichr library Proteomics Drug Atlas 2023
Set type: proteins whose abundance changes after treatment with a compound
Resource: https://www.nature.com/articles/s41587-022-01539-0

Up-regulated or higher (146):
- ABAT (4-aminobutyrate aminotransferase)
- ABHD17B (abhydrolase domain containing 17B, depalmitoylase)
- ADCK5 (aarF domain containing kinase 5)
- AHI1 (Abelson helper integration site 1)
- ALG3 (ALG3 alpha-1,3- mannosyltransferase)
- ALPK3 (alpha kinase 3)
- ANKRD26 (ankyrin repeat domain 26)
- ARHGAP32 (Rho GTPase activating protein 32)
- ARHGAP42 (Rho GTPase activating protein 42)
- ARHGEF17 (Rho guanine nucleotide exchange factor 17)
- ARMCX5 (armadillo repeat containing X-linked 5)
- ARSB (arylsulfatase B)
- BRWD1 (bromodomain and WD repeat domain containing 1)
- CADPS2 (calcium dependent secretion activator 2)
- CAPZB (capping actin protein of muscle Z-line subunit beta)
- CCDC57 (coiled-coil domain containing 57)
- CCSER2 (coiled-coil serine rich protein 2)
- CDA (cytidine deaminase)
- CENPL (centromere protein L)
- CENPP (centromere protein P)
- CEP41 (centrosomal protein 41)
- CEP89 (centrosomal protein 89)
- CLOCK (clock circadian regulator)
- CMC1 (C-X9-C motif containing 1)
- CNOT8 (CCR4-NOT transcription complex subunit 8)
- COBL (cordon-bleu WH2 repeat protein)
- CORO2A (coronin 2A)
- COX20 (cytochrome c oxidase assembly factor COX20)
- COX6B1 (cytochrome c oxidase subunit 6B1)
- CPE (carboxypeptidase E)
- CSNK1D (casein kinase 1 delta)
- CTU1 (cytosolic thiouridylase subunit 1)
- CUL7 (cullin 7)
- CYBA (cytochrome b-245 alpha chain)
- CYTH3 (cytohesin 3)
- DOLPP1 (dolichyldiphosphatase 1)
- DOP1A (DOP1 leucine zipper like protein A)
- DTWD2 (DTW motif tRNA-uridine aminocarboxypropyltransferase 2)
- E2F8 (E2F transcription factor 8)
- EFNB2 (ephrin B2)
- EHF (ETS homologous factor)
- ELF1 (E74 like ETS transcription factor 1)
- ELF3 (E74 like ETS transcription factor 3)
- ELOC (elongin C)
- ENO1 (enolase 1)
- EPHB3 (EPH receptor B3)
- EPM2AIP1 (EPM2A interacting protein 1)
- FAM161A (FAM161 centrosomal protein A)
- FAM193B (family with sequence similarity 193 member B)
- FBXL17 (F-box and leucine rich repeat protein 17)
- FBXO44 (F-box protein 44)
- FBXW11 (F-box and WD repeat domain containing 11)
- FOXC1 (forkhead box C1)
- GFER (growth factor, augmenter of liver regeneration)
- GKAP1 (G kinase anchoring protein 1)
- GLDC (glycine decarboxylase)
- GNB5 (G protein subunit beta 5)
- GTPBP2 (GTP binding protein 2)
- H3C1 (H3 clustered histone 1)
- HELQ (helicase, POLQ like)
- HSH2D (hematopoietic SH2 domain containing)
- ICOSLG (inducible T cell costimulator ligand)
- IFNGR1 (interferon gamma receptor 1)
- IFT74 (intraflagellar transport 74)
- IGFN1 (immunoglobulin like and fibronectin type III domain containing 1)
- IRF2 (interferon regulatory factor 2)
- KBTBD11 (kelch repeat and BTB domain containing 11)
- KDM4D (lysine demethylase 4D)
- KLF13 (KLF transcription factor 13)
- KLHL13 (kelch like family member 13)
- KMT2B (lysine methyltransferase 2B)
- LAMA5 (laminin subunit alpha 5)
- LRP11 (LDL receptor related protein 11)
- LZTS1 (leucine zipper tumor suppressor 1)
- MAP3K20 (mitogen-activated protein kinase kinase kinase 20)
- MARVELD3 (MARVEL domain containing 3)
- MCRIP2 (MAPK regulated corepressor interacting protein 2)
- MCTP2 (multiple C2 and transmembrane domain containing 2)
- MICAL2 (microtubule associated monooxygenase, calponin and LIM domain containing 2)
- MRPL18 (mitochondrial ribosomal protein L18)
- MT1X (metallothionein 1X)
- MTHFD2L (methylenetetrahydrofolate dehydrogenase (NADP+ dependent) 2 like)
- NIPA1 (NIPA magnesium transporter 1)
- NOVA1 (NOVA alternative splicing regulator 1)
- NPNT (nephronectin)
- NUP58 (nucleoporin 58)
- PALB2 (partner and localizer of BRCA2)
- PCGF2 (polycomb group ring finger 2)
- PIAS3 (protein inhibitor of activated STAT 3)
- PLPP6 (phospholipid phosphatase 6)
- PLXNB1 (plexin B1)
- POLR3K (RNA polymerase III subunit K)
- PPIE (peptidylprolyl isomerase E)
- PROS1 (protein S)
- PRR3 (proline rich 3)
- PSMD9 (proteasome 26S subunit, non-ATPase 9)
- PXK (PX domain containing serine/threonine kinase like)
- QKI (QKI, KH domain containing RNA binding)
- R3HCC1L (R3H domain and coiled-coil containing 1 like)
- RBM42 (RNA binding motif protein 42)
- RBM4B (RNA binding motif protein 4B)
- RFX2 (regulatory factor X2)
- RLIM (ring finger protein, LIM domain interacting)
- RNF170 (ring finger protein 170)
- RUNDC1 (RUN domain containing 1)
- SECISBP2 (SECIS binding protein 2)
- SLC39A8 (solute carrier family 39 member 8)
- SLC9D1 (solute carrier family 9 member D1)
- SNRPF (small nuclear ribonucleoprotein polypeptide F)
- SP4 (Sp4 transcription factor)
- SPRED2 (sprouty related EVH1 domain containing 2)
- SQSTM1 (sequestosome 1)
- SRF (serum response factor)
- STARD13 (StAR related lipid transfer domain containing 13)
- STK33 (serine/threonine kinase 33)
- STYX (serine/threonine/tyrosine interacting protein)
- TAB3 (TGF-beta activated kinase 1 (MAP3K7) binding protein 3)
- TATDN2 (TatD DNase domain containing 2)
- TFPI (tissue factor pathway inhibitor)
- THEMIS2 (thymocyte selection associated family member 2)
- TIGD2 (tigger transposable element derived 2)
- TIMM10B (translocase of inner mitochondrial membrane 10B)
- TIMM23B (translocase of inner mitochondrial membrane 23 homolog B)
- TPCN1 (two pore segment channel 1)
- TRIM37 (tripartite motif containing 37)
- TRPM1 (transient receptor potential cation channel subfamily M member 1)
- TTC7B (tetratricopeptide repeat domain 7B)
- UBE3B (ubiquitin protein ligase E3B)
- UNKL (unk like zinc finger)
- WHAMM (WASP homolog associated with actin, golgi membranes and microtubules)
- YBX3 (Y-box binding protein 3)
- ZBTB38 (zinc finger and BTB domain containing 38)
- ZC3HAV1 (zinc finger CCCH-type containing, antiviral 1)
- ZCCHC14 (zinc finger CCHC-type containing 14)
- ZEB1 (zinc finger E-box binding homeobox 1)
- ZFAND3 (zinc finger AN1-type containing 3)
- ZFP1 (ZFP1 zinc finger protein)
- ZFP64 (ZFP64 zinc finger protein)
- ZMYND11 (zinc finger MYND-type containing 11)
- ZNF195 (zinc finger protein 195)
- ZNF267 (zinc finger protein 267)
- ZNF317 (zinc finger protein 317)
- ZNF414 (zinc finger protein 414)
- ZNF721 (zinc finger protein 721)
- ZNF749 (zinc finger protein 749)
- ZSCAN21 (zinc finger and SCAN domain containing 21)

Down-regulated or lower (144):
- ABCD1 (ATP binding cassette subfamily D member 1)
- ABHD4 (abhydrolase domain containing 4, N-acyl phospholipase B)
- ACYP2 (acylphosphatase 2)
- AGRN (agrin)
- ANAPC16 (anaphase promoting complex subunit 16)
- ANKH (ANKH inorganic pyrophosphate transport regulator)
- ANKRD39 (ankyrin repeat domain 39)
- ARHGEF6 (Rac/Cdc42 guanine nucleotide exchange factor 6)
- ARID3A (AT-rich interaction domain 3A)
- ARPIN (actin related protein 2/3 complex inhibitor)
- ATN1 (atrophin 1)
- ATP6V0D1 (ATPase H+ transporting V0 subunit d1)
- BCAS2 (BCAS2 pre-mRNA processing factor)
- BDNF (brain derived neurotrophic factor)
- BID (BH3 interacting domain death agonist)
- BLOC1S3 (biogenesis of lysosomal organelles complex 1 subunit 3)
- BMP4 (bone morphogenetic protein 4)
- BORCS5 (BLOC-1 related complex subunit 5)
- BRF2 (BRF2 general transcription factor IIIB subunit)
- CA13 (carbonic anhydrase 13)
- CARD19 (caspase recruitment domain family member 19)
- CCNDBP1 (cyclin D1 binding protein 1)
- CCPG1 (cell cycle progression 1)
- CDC37L1 (cell division cycle 37 like 1, HSP90 cochaperone)
- CEP112 (centrosomal protein 112)
- CEP120 (centrosomal protein 120)
- CERS6 (ceramide synthase 6)
- CETN1 (centrin 1)
- CHST12 (carbohydrate sulfotransferase 12)
- CORO2B (coronin 2B)
- COX11 (cytochrome c oxidase copper chaperone COX11)
- CRIP1 (cysteine rich protein 1)
- CYB5B (cytochrome b5 type B)
- DBNL (drebrin like)
- DMXL2 (Dmx like 2)
- DUSP5 (dual specificity phosphatase 5)
- DUSP6 (dual specificity phosphatase 6)
- ERG28 (ergosterol biosynthesis 28 homolog)
- FDFT1 (farnesyl-diphosphate farnesyltransferase 1)
- FLNB (filamin B)
- GATD1 (glutamine amidotransferase class 1 domain containing 1)
- GGT7 (gamma-glutamyltransferase 7)
- HCFC2 (host cell factor C2)
- HMOX1 (heme oxygenase 1)
- HTRA2 (HtrA serine peptidase 2)
- IFRD1 (interferon related developmental regulator 1)
- ITGA6 (integrin subunit alpha 6)
- KIRREL1 (kirre like nephrin family adhesion molecule 1)
- LAMTOR3 (late endosomal/lysosomal adaptor, MAPK and MTOR activator 3)
- LCMT2 (leucine carboxyl methyltransferase 2)
- LIMK2 (LIM domain kinase 2)
- MAPK7 (mitogen-activated protein kinase 7)
- MED18 (mediator complex subunit 18)
- METAP1D (methionyl aminopeptidase type 1D, mitochondrial)
- METTL25 (methyltransferase like 25)
- MLXIPL (MLX interacting protein like)
- MTHFR (methylenetetrahydrofolate reductase)
- MTMR9 (myotubularin related protein 9)
- MXRA7 (matrix remodeling associated 7)
- MYL3 (myosin light chain 3)
- NABP2 (nucleic acid binding protein 2)
- NCOA4 (nuclear receptor coactivator 4)
- NCOA6 (nuclear receptor coactivator 6)
- NFIL3 (nuclear factor, interleukin 3 regulated)
- NKIRAS2 (NFKB inhibitor interacting Ras like 2)
- NPEPL1 (aminopeptidase like 1)
- NPHP3 (nephrocystin 3)
- NTAN1 (N-terminal asparagine amidase)
- NUCB1 (nucleobindin 1)
- OPTN (optineurin)
- PACC1 (proton activated chloride channel 1)
- PALLD (palladin, cytoskeletal associated protein)
- PARL (presenilin associated rhomboid like)
- PCTP (phosphatidylcholine transfer protein)
- PCYT1B (phosphate cytidylyltransferase 1B, choline)
- PHF21A (PHD finger protein 21A)
- PIP5K1A (phosphatidylinositol-4-phosphate 5-kinase type 1 alpha)
- PKLR (pyruvate kinase L/R)
- PLD6 (phospholipase D family member 6)
- PLEKHA2 (pleckstrin homology domain containing A2)
- PLEKHA3 (pleckstrin homology domain containing A3)
- PLEKHB2 (pleckstrin homology domain containing B2)
- PPHLN1 (periphilin 1)
- PPP2R3A (protein phosphatase 2 regulatory subunit B''alpha)
- PPTC7 (protein phosphatase targeting COQ7)
- PRELID3B (PRELI domain containing 3B)
- PRKX (protein kinase cAMP-dependent X-linked catalytic subunit)
- PRMT2 (protein arginine methyltransferase 2)
- PTDSS1 (phosphatidylserine synthase 1)
- PTPRD (protein tyrosine phosphatase receptor type D)
- RAB19 (RAB19, member RAS oncogene family)
- RAB20 (RAB20, member RAS oncogene family)
- RAB43 (RAB43, member RAS oncogene family)
- RALGAPA2 (Ral GTPase activating protein catalytic subunit alpha 2)
- REPIN1 (replication initiator 1)
- RGP1 (RGP1 partner of RAB6A GEF complex)
- RHOD (ras homolog family member D)
- RIC1 (RIC1 partner of RAB6A GEF complex)
- RPE (ribulose-5-phosphate-3-epimerase)
- RPLP1 (ribosomal protein lateral stalk subunit P1)
- SCYL3 (SCY1 like pseudokinase 3)
- SEC14L1 (SEC14 like lipid binding 1)
- SERAC1 (serine active site containing 1)
- SH3BGRL2 (SH3 domain binding glutamate rich protein like 2)
- SKIL (SKI like proto-oncogene)
- SLC33A1 (solute carrier family 33 member 1)
- SLC38A2 (solute carrier family 38 member 2)
- SLC41A3 (solute carrier family 41 member 3)
- SLF2 (SMC5/6 complex localization factor 2)
- SNAPIN (SNAP associated protein)
- SPC24 (SPC24 component of NDC80 kinetochore complex)
- STARD3NL (STARD3 N-terminal like)
- STRIP2 (striatin interacting protein 2)
- SUGCT (succinyl-CoA:glutarate-CoA transferase)
- SYTL3 (synaptotagmin like 3)
- TAF1D (TATA-box binding protein associated factor, RNA polymerase I subunit D)
- TASP1 (taspase 1)
- TENT4B (terminal nucleotidyltransferase 4B)
- TEPSIN (TEPSIN adaptor related protein complex 4 accessory protein)
- TIMP3 (TIMP metallopeptidase inhibitor 3)
- TMCC1 (transmembrane and coiled-coil domain family 1)
- TMEM160 (transmembrane protein 160)
- TMEM41B (transmembrane protein 41B)
- TNFRSF10B (TNF receptor superfamily member 10b)
- TOP1MT (DNA topoisomerase I mitochondrial)
- TPST1 (tyrosylprotein sulfotransferase 1)
- TRAF3IP2 (TRAF3 interacting protein 2)
- TRAM1 (translocation associated membrane protein 1)
- TYMP (thymidine phosphorylase)
- UBE2G1 (ubiquitin conjugating enzyme E2 G1)
- UBIAD1 (UbiA prenyltransferase domain containing 1)
- UBQLN2 (ubiquilin 2)
- UBTD1 (ubiquitin domain containing 1)
- WDSUB1 (WD repeat, sterile alpha motif and U-box domain containing 1)
- XBP1 (X-box binding protein 1)
- ZBTB39 (zinc finger and BTB domain containing 39)
- ZBTB48 (zinc finger and BTB domain containing 48)
- ZCCHC10 (zinc finger CCHC-type containing 10)
- ZFP37 (ZFP37 zinc finger protein)
- ZNF106 (zinc finger protein 106)
- ZNF264 (zinc finger protein 264)
- ZNF557 (zinc finger protein 557)
- ZNF564 (zinc finger protein 564)
- ZNF669 (zinc finger protein 669)
